Organism: Homo sapiens
Source: Enrichr library LINCS L1000 Chem Pert
Set type: genes differentially expressed after treatment with a drug or compound
Resource: https://clue.io/

Up-regulated or higher (41):
- FZD6 (frizzled class receptor 6)
- PDK4 (pyruvate dehydrogenase kinase 4)
- LEF1 (lymphoid enhancer binding factor 1)
- MME (membrane metalloendopeptidase)
- NEDD9 (neural precursor cell expressed, developmentally down-regulated 9)
- IFITM1 (interferon induced transmembrane protein 1)
- AQP3 (aquaporin 3 (Gill blood group))
- TNFSF10 (TNF superfamily member 10)
- ITGA6 (integrin subunit alpha 6)
- NCALD (neurocalcin delta)
- GAGE3
- PRKCH (protein kinase C eta)
- ATF3 (activating transcription factor 3)
- C6orf62 (chromosome 6 open reading frame 62)
- FAS (Fas cell surface death receptor)
- BACE2 (beta-secretase 2)
- CRISP3 (cysteine rich secretory protein 3)
- TMPRSS2 (transmembrane serine protease 2)
- STXBP1 (syntaxin binding protein 1)
- ABHD2 (abhydrolase domain containing 2, acylglycerol lipase)
- MMP10 (matrix metallopeptidase 10)
- GLS (glutaminase)
- ZNF185 (zinc finger protein 185 with LIM domain)
- MAFF (MAF bZIP transcription factor F)
- WWP1 (WW domain containing E3 ubiquitin protein ligase 1)
- SIK1 (salt inducible kinase 1)
- CBX7 (chromobox 7)
- KLF9 (KLF transcription factor 9)
- CMAHP (cytidine monophospho-N-acetylneuraminic acid hydroxylase, pseudogene)
- MAGEA6 (MAGE family member A6)
- MAGEA3 (MAGE family member A3)
- ADRB2 (adrenoceptor beta 2)
- TCIM (transcriptional and immune response regulator)
- ZMAT3 (zinc finger matrin-type 3)
- NTRK2 (neurotrophic receptor tyrosine kinase 2)
- DST (dystonin)
- CLGN (calmegin)
- ERAP1 (endoplasmic reticulum aminopeptidase 1)
- ERBB3 (erb-b2 receptor tyrosine kinase 3)
- KRT17 (keratin 17)
- BBX (BBX high mobility group box domain containing)

Down-regulated or lower (37):
- AGT (angiotensinogen)
- BIRC5 (baculoviral IAP repeat containing 5)
- CA2 (carbonic anhydrase 2)
- CCNA2 (cyclin A2)
- CDC25B (cell division cycle 25B)
- CDK1 (cyclin dependent kinase 1)
- CEBPA (CCAAT enhancer binding protein alpha)
- COL1A2 (collagen type I alpha 2 chain)
- DCN (decorin)
- FABP7 (fatty acid binding protein 7)
- FEN1 (flap structure-specific endonuclease 1)
- GINS1 (GINS complex subunit 1)
- GINS2 (GINS complex subunit 2)
- GRWD1 (glutamate rich WD repeat containing 1)
- H2AX (H2A.X variant histone)
- HLA-DQB1 (major histocompatibility complex, class II, DQ beta 1)
- ID1 (inhibitor of DNA binding 1)
- MAD2L1 (mitotic arrest deficient 2 like 1)
- MCAM (melanoma cell adhesion molecule)
- MCM2 (minichromosome maintenance complex component 2)
- MCM5 (minichromosome maintenance complex component 5)
- MCM6 (minichromosome maintenance complex component 6)
- MKI67 (marker of proliferation Ki-67)
- PLN (phospholamban)
- PPP1R3C (protein phosphatase 1 regulatory subunit 3C)
- PTX3 (pentraxin 3)
- RRM2 (ribonucleotide reductase regulatory subunit M2)
- S100A7 (S100 calcium binding protein A7)
- S100A8 (S100 calcium binding protein A8)
- SAMSN1 (SAM domain, SH3 domain and nuclear localization signals 1)
- SKP2 (S-phase kinase associated protein 2)
- SLC16A3 (solute carrier family 16 member 3)
- SLPI (secretory leukocyte peptidase inhibitor)
- SQLE (squalene epoxidase)
- SULF1 (sulfatase 1)
- TMEM176B (transmembrane protein 176B)
- TOP2A (DNA topoisomerase II alpha)

Set: LJP006 HEPG2 24H-NVP-TAE684-3.33
